# Fumaric acid_SW 1271

Organism: Homo sapiens
Source: Harmonizome dataset Tahoe Therapeutics Tahoe 100M Perturbation Atlas
Set type: drug perturbation
Association: gene-drug perturbation associations by differential expression of gene following drug perturbation
Measurement: gene expression by RNA-seq

Fumaric acid perturbation in SW 1271 cell line (Tahoe Therapeutics)

Increased expression (100):
VIM, MYH9, LOC112694756, CEP250, FNDC3B, TMSB10, EEF2, HNRNPA2B1, RPL23, NUMA1, PKM, NAMPT, ANKRD11, NONO, HILPDA, HNRNPU, SEPTIN2, ABL1, TNIP1, SLC2A3, HNRNPA1, YWHAE, FUS, NDRG1, BHLHE40,
GPR107, TOP2B, STAG3, MT2A, SF3B1, NBAS, SET, GIGYF2, NACA, SYNCRIP, COPG1, GPRC5A, HNRNPH1, RPL35A, INSIG1, HLA-A, RAD23B, RBPJ, PARD3, FMNL2, DHX15, ARRDC3, NUP58, SDC4, IGFBP3,
TPI1, DDIT4, ARF4, YBX1, RNF145, STEAP3, MARCHF6, CNBP, HLA-B, ALKBH5, EIF4B, RPLP1, PER1, ZNF292, NPTN, HLA-C, ERGIC3, ADAM17, SREK1, SNX3, SNRNP200, CD59, FAM13A, PJA2, UBE2E1,
JUN, EGR1, PDPK1, RNF213, RIMKLB, SRRM2, CNOT12, NPM1, KDM6A, RACK1, RBM33, RPL7A, LUC7L3, CAMTA1, GARS1, STAT3, RPL35, HNRNPA3, EIF1, SEC13, PLEC, MARCKS, FXR1, UBR5, HNRNPUL2

Decreased expression (100):
GAPDH, CD44, TAF1D, ZSWIM6, MBNL1, GOLGA4, ITGA2, SLC38A2, ANKRD28, TAS2R14, ATM, IMMP2L, CRIM1, SMYD3, NIPBL, ANKRD12, ITCH, NBEAL1, CENPF, SLC4A7, GOLGB1, MRE11, PALM2AKAP2, NEDD4, DOCK4,
GBE1, INTS6, ZBTB20, UACA, VMP1, METTL15, HMGA2, NFE2L2, RDX, N4BP2L2, MBD5, NBEA, FER, USP34, DST, LRPPRC, SMURF2, ARIH1, SDCCAG8, PUM2, HSP90AA1, KPNA4, VCL, BCAS3, NCEH1,
NALCN, GPHN, CLIP1, ERC2, ELL2, AKAP9, PHLDB2, STAU2, ZBTB38, STARD13, FBXL7, FBXO11, DCBLD2, EXOC4, HDAC9, TAOK1, RAB10, RB1, BPTF, SETX, STRN3, SRGAP1, IGF2, BRIP1, OSBPL6,
AP3B1, OSBPL8, OSMR, WNK1, NF1, PIK3CA, BMPR2, PRR11, CEP57, MKLN1, TPX2, PAFAH1B1, EXT1, RPS2, TMEM123, ADAM10, ASAP2, CCDC88A, BCAR3, AK1, CEP350, NLK, ATG7, ARL15, RIGI
